Gene set: Znf131 Centrosome Fragmentation Haus5 GSE95027 1
Species: Homo sapiens
Database: Enrichr library RNAseq Automatic GEO Signatures Human
Study: GSE95027
Set type: genes differentially expressed between conditions of a GEO RNA-seq study

Up-regulated or higher (250):
AASDH ABCA8 AC005077.14 AC008072.1 AC008132.13 AC008914.1 AC009950.1 AC011330.5 AC092933.4 AC254944.1 ADAMTS7P4 ADGRF1 AKR1B15 AKR1C1 AKR7L AL365181.1 ALS2 ANAPC10 ANGPTL6 ANKRD20A19P AP003068.18 AP2B1 APOC1P1 ARF5 ARSJ
ATP6V1C2 BLOC1S5 BUD23 C10orf95 C11orf65 C16orf54 C1D C1QTNF3-AMACR C20orf144 C3orf49 C8orf34 CCDC12 CCDC148 CCDC198 CCDC86 CCT6B CD180 CDHR4 CEACAM8 CELP CENPW CEP57L1 CFAP263 CHAD CHMP4A
CHRNA7 CICP16 CICP3 CMTR1 CNEP1R1 COG5 CROCCP3 CSF3R CTC-471F3.5 CTD-2666L21.2 CTU2 CXCR5 CYP46A1 DDX19B DFFBP1 DHRS1 DHX40 DNAJB12 DNAJC5B DUS4L EFCAB3 ELP1 ELP5 ENO1P4 ERMARD
ESR1 ETF1P2 FAHD2A FAHD2B FAHD2CP FANCD2 FDXACB1 GATC GCAT GCDH GFM2 GLB1L GOLGA6L10 GPAM GPHRA GPR68 GS1-124K5.2 GSDMA GTF2E1 GTF2IP13 GTF2IP20 GTPBP10 GUSBP5 H3C8 H3P16
HAUS2 HAUS5 HMGB1P8 HPS4 HPS6 HSF2BP HSPB9 HTATSF1 HTR3B HYAL3 IGHVII-28-2 IKZF3 INHA INMT IQCC IZUMO4 KCNJ11 KIAA1143 KIAA2012 KIF7 KLHL12 KLHL7 KLRA1P KPTN LCLAT1
LDAH LMOD3 LRRC40 LRRC57 LTB4R LTB4R2 MAP3K10 MBIP MDS2 MECR MED20 METTL1 MIF4GD MKRN9P MOGAT3 MRPL2 MRPS17 MS4A10 MS4A2 MT3 MVD NAA40 NAA80 NANOG NAP1L6P
NAT14 NCOA3 NDUFB6 NDUFC2-KCTD14 NDUFV1 NOC4L NOP9 NPHP1 NPHP3-ACAD11 NUBPL OCLM OR7E7P PATE4 PDCL3P4 PEX10 PFAS PHACTR2P1 PIGU POLR1HASP POLR2J4 PRMT9 RAB40A RAB40AL RAC1P2 RFC1
RHBG RNF141 RNF166 RP1-274L7.4 RP11-10O17.1 RP11-1166P10.1 RP11-1415C14.3 RP11-178L8.4 RP11-235E17.2 RP11-274B21.12 RP11-305M3.2 RP11-333E13.4 RP11-384K6.6 RP11-468E2.1 RP11-490H24.5 RP11-504P24.3 RP11-529K1.3 RP13-401N8.3 RP5-961K14.2 RPL24P2 RPS8 RPUSD2 SEPTIN7P2 SFXN1 SHANK2
SLA2 SLC22A11 SLC22A25 SLC25A16 SLC75A1 SNAPC5 SNTG1 SNURF SNX29P2 SPACA9 SPINT2 SRRD STEEP1 STK16 STRADB STX16-NPEPL1 STXBP5L SV2C TAF11 TATDN2P2 TLN2 TLR10 TMEM147 TMEM181 TMEM230
TMEM237 TPRXL TRAK2 TRIAP1 TRIM74 TSPAN31 TTC41P TUBB8P1 UPB1 USP20 UXT VAV1 VN1R2 VSIG1 ZBTB35 ZCRB1 ZGLP1 ZHX1-C8orf76 ZNF280D ZNF426 ZNF501 ZNF614 ZNF99 ZNG1A ZSCAN21

Down-regulated or lower (250):
RAET1G, PLA2G2C, NIPA2, CBLL1, RP11-627K11.1, TRMT44, H4C15, NSFP1, RP4-539M6.19, RP11-196G11.1, GLRA2, PEX13, CTD-2521M24.4, RPLP2, PARP6, DCAF4L1, GAPDHP62, F8A3, TRMT2A, TLE1P1, CCDC59, ANKRD19P, TAS2R4, DNTTIP1, CH17-264B6.4,
RP11-500M8.7, SUGT1P3, RGPD2, JAG1, METTL4, USP16, ITPRIPL1, SYCP3, RP13-15M17.1, CSNK1G3, CAPN3, INTS4P2, SMG1P3, MSANTD3-TMEFF1, TLR7, EFL1, LANCL2, TADA2B, TXNL4B, EFHD1, RP11-648O15.1, NOL10, RP11-104G3.7, PNLIPRP1, IQANK1,
SMAD3, ACO2, DSCC1, PROSER1, C18orf54, RPSAP14, RP11-1365D11.1, RP11-12J10.3, GARIN5A, POLR3F, TECTA, U2AF1, CDKL3, FBXO30, CDT1, GPR85, CABP1, TAS2R14, AC024592.12, AGBL1, MTND5P11, NECTIN4, SCAF8, ZSWIM5, LONP1,
RP11-298I3.5, AC007192.4, SCN11A, ZNF20, AL513122.2, TRPM6, PLGLB2, RP11-468E2.2, TTI2, CRYL1, CTD-2124B8.2, RNF125, PDE3A, CTD-3105H18.18, SMIM2, ZNF830, ITGB6, ZNF268, HKDC1, CIAO2A, GFI1, FOSB, CALM2P2, CYP27C1, RP11-1070B7.1,
KCNQ4, H2BC6, PTAR1, ADGB, AC006014.7, ICAM2, CTD-2574D22.6, POU2AF1, RBKS, CIITA, AP003419.11, OTUD4, NAA16, ARID3B, CYP2U1, NUP155, CD160, SMIM11, TMEM156, HSPE1P10, FSTL4, GRM7, AC010886.2, CENPS-CORT, SV2B,
CR1, RP11-315D16.2, DNMBP, USP41P, RP11-261C10.7, ZFP69, FAM47E-STBD1, ZNF714, RP11-804M7.1, CTSK, EIF4EBP2, RALGAPA2, SMPD4, POU5F2, TBC1D12, CCDC69, KLHL33, RAB33B, SLC7A7, RP11-145E5.5, MACIR, LASP1NB, ZNF254, C1orf35, EFCAB13,
TMEM151B, OAZ3, RPSAP9, NEDD4, CNTLN, GRWD1, SPDYE9, SMG1P4, TMEM201, GPRIN3, ZBTB12BP, XKR5, DNAJB9, ACER2, SPDYE11, CYP4B1, H4C5, IDH3B, TBL3, NCOA1, LA16C-306E5.2, FOXO3, RAB30, NECTIN4-AS1, DDX49,
MCTP2, ZNF559-ZNF177, EPS15P1, RAMACL, SPP2, OR51E2, COL28A1, FAT2, HASPIN, RP11-320L11.2, COQ7, HPX, PCDH11Y, RUMY3, ROCK2, CNTRL, APC, CTD-2319I12.10, PI4K2A, ZFAND2A, RPSAP54, NRL, RP11-124L9.1, RP11-566K11.2, NPIPB6,
RBBP4P1, RXRA, PRDM8, WDR11, ERN1, MYO9A, PARP3, HEBP1, KBTBD11-OT1, RP11-386I23.1, DND1, USP51, TFPT, SOWAHC, SRRM5, PURB, MAD1L1, MYO3B, AL049829.1, OTULINL, AC007318.5, MRPL9, AC243687.1, SPIB, CCNK,
AC138969.4, PTPRH, PSMC1P5, RANP4, SRFBP1, CLEC4A, TUBA8, CACFD1, PPWD1, RP3-382I10.7, C2orf15, AFG3L1P, AF111168.1, LRRC58, H2BC15, BLM, ZBTB2, TAF1, HMGB1P39, SAP30BP, H3C6, HNRNPUL2-BSCL2, LDB3, MTCO1P2, PTPRC
